LJP006 HME1 3H-KIN001-043-3.33
Homo sapiens, Enrichr library LINCS L1000 Chem Pert

Set type: genes differentially expressed after treatment with a drug or compound
Resource: https://clue.io/

Up-regulated or higher (85):
AKR1C3, ANXA3, ANXA4, AOC1, ATF3, ATP10B, BHLHE40, C3, CASP10, CCN2, CD24, CD302, CEACAM6, CEP57, CERS6, CHRDL1, CLDN3, CLEC2B, COL14A1, COL1A1, COMP, CPA3, CPE, CSGALNACT1, CXCL8,
CYP1B1, CYTIP, DACH1, DAPK1, EGFR, EGR1, F13A1, FAM120A, FBLN1, FOSL1, FRZB, G0S2, GALNT12, GAS6, GDF15, HBB, IGF1, IL1B, LCN2, LRBA, MDFIC, MECOM, MLF1, MYO5C, MYOF,
NFIL3, NFKBIA, NMU, NNT, NR4A1, NR4A2, NRP1, OLFM4, PECAM1, PHYH, PRKACB, PRKCI, PSPH, PTGS2, PTP4A3, QPRT, RAMP1, RNF144A, SCRG1, SEMA3C, SORD, SPG11, SPON1, STEAP1, TFPI2,
TGFBI, TPD52, TPSAB1, TPSB2, TRIB3, TSC22D3, TSPAN1, TSPAN8, TUBB6, ZDHHC11

Down-regulated or lower (83):
EIF4A1, KANK1, SOX4, PFKFB3, ETV5, SMAD3, ADRB2, ZNF185, CXCL9, MYC, DNAJB1, LY6D, ATF5, MAT2A, CDCA4, GADD45B, PRF1, CHIC2, RIN2, JUN, GZMB, CBR3, HSPA1A, SLC5A3, CITED2,
KLHL9, TUBA1A, GZMA, WEE1, TACSTD2, LGALS3, CST7, KRT6A, KRT13, DUSP14, DST, TRDV3, PDGFA, ADM, KRT6B, CD9, DEPP1, HOXA5, COL4A2, KRT14, TTN, PLIN2, KRT5, CADM1, NKG7,
ARID4B, GZMH, ZCCHC2, MARCKSL1, CXCL13, RBM34, LDHB, PKP1, GNLY, DNAJA1, PTHLH, EHD3, TLE4, GATA3, HSPA8, TCF4, ELF5, LYPD3, CCNF, LHFPL2, JMJD6, SPRR3, GPR137B, DUSP6, CDC25A,
FZD7, TRD, TARP, HMOX1, PNP, KLHL21, MYBL1, C4BPA
